Famciclovir-1200 mg/kg in Saline-Rat-Bone marrow-1d
Rattus norvegicus, Enrichr library DrugMatrix

Set type: genes differentially expressed in rat or human cells and tissues after a compound
Resource: https://ntp.niehs.nih.gov/drugmatrix/

Up-regulated or higher (321):
Fgl2, Mgat3, Hspe1, Clk3, Tram1, Nptxr, Cd37, Nme2, Skap2, Ucp2, Akap17a, Arrb2, Chchd3, Acd, Mta2, Als2cl, Ptpn11, Sfpq, Snrpb, Runx1, LOC120102456, Amfr, Dapk1, Rmi1, Cks2,
Clta, Zfp36l2, Trappc13, Ppp2cb, Smap2, Mier1, LOC685548, Cdk11bl1, Tmed9, Ran, C1qbp, Cops2, Acyp1, Pon2, Morc3, Rps19, Sdcbp, Pdlim1, Ankrd13c, Rrp7a, Etnk1, Stt3b, Pgap6, Cltc, Urod,
Fam98c, Eri1, Ca2, Rai14, Arhgdib, Snrpel1, Ccz1, Racgap1, Stradb, Npc2, Arhgef18, C1h9orf40, Alpk3, Uba2, Ifrd1, Rps11, Krcc1, Pklr, Gins1, Rnf10, Srgn, Rrm1, Lmo4, Tomm22, Thada,
Atg12, Impact, Hif1a, Rnpc3, Prr13, Emb, Zfp638, Slc35b2, Rab5if, Sh3bgrl3, Gtf2h5, Rilpl2, Auh, Ptcd3, Zfand6, Memo1, Pkd2, Glul, Ceacam1, Cs, Anp32e, Cnot10, Chmp5, Pnp, Rpia,
Tmem131l, Prg2, Vwf, Rhog, Atp5f1a, Sars1, Bcap31, Psma5, Psmd2, Adora3, Nfe2, Ldha, Tmem183a, Mphosph8, Prps1, Ghdc, Arl2bp, Septin5, Ybx3, Dync1i2, Abcb10, Ppp4r3a, Ndufa3, H2az2, Mdh2,
Pcbp1, Rack1, Zc3h15-ps3, Uqcrh, Cr1l, Gmfg, Cdv3l1, Rheb, Sub1, Fam193b, Vdac2, Trim5, Tspan3, Acsl4, B3GNT1, Atp6v0b, Uhrf2, Dhrs11, Dusp2, Vps51, Lypla2, Ldhal1, Txn1, Rpl6, Macroh2a1,
Ptpa, Arf4, Tmem167b, Psenen, Mki67, Rbm3, Jmjd1c, Slc40a1, R3hdm1, Prpf4, Lcp1, Selenof, Tceal8, Tgfbr1, Dhx38, Lyz2, Myh9, Rbm39, Zfc3h1, Diaph1, Glod5, Cdkn2c, LOC366772, Atp6ap2, Ewsr1,
Rmnd5a, Tyrobp, Rpl35a, Rps6, Myef2, Ppp1cb, Mthfd2, Hmbs, Asxl1, Actr10, Fam117a, Bzw2, Atp6v1a, Serpini2, Igfbp5, Banf1, Lyl1, Cdca4, Wdr13, Cept1, Eif3h, Mmp2, Rpl23, Rpl10, Usp33,
Capn15, Marchf6, Wdr1, Fcna, Son, Snx5, Spon2, Foxn3, Tln1, Snx3, Cep85, Papss1, Xpo1, Rps5, HIAT1, Tfrc, Pts, Hnrnpm, G3bp2, Usp2, Calm2, Prpf39, Qki, Akt2, Tagln2,
Cxcl12, Vdac3, Sec11a, Brk1, Mrps5, Ube2j2, Dusp7, Ypel4, Hrg, Scn4a, Rps17, Tpm2, Rps10, Stard7, F5, Gripap1, Nufip1, Stmn1, Tpt1, Ibsp, Cotl1, Npy, Ubl3, Fcnb, Txnip,
Arhgap11a, Inhbe, Rnps1, Rps7-ps20, Rsl1d1, Fech, Vps72, Btf3, Saal1, Tada1, Farsb, Pacc1, Syvn1, Cxxc5, Flna, Tmod1, Fth1, Ddx27, Jchain, Acta2, Orc6, Ankrd10, Lrba, Gsta2, Rps8,
Akt1, Kmt2c, Park7, Kdelr2, Zfp330, Popdc2, Rbm25, Fhl1, RGD1561181, Bpgm, Ttyh3, Dohh, Tmem14c, Dyrk2, Cd2bp2, Ilk, Faap24, Plk1, Larp4b, Tnf, Tgoln2, Maf, Msl2, Trappc2, Ptpn6,
Hypk, Id2, Psmb4, Ccl6, Hnrnpk, Gpsm3, Sf3b3, Tacc3, Tm9sf1, Hmgb1, Fcmr, Msl1, Smndc1, Dnajc9, Kcna2, Pabir1, Dnaja2, Rbbp7, Slc30a9, Katnbl1, Tnfsf13

Down-regulated or lower (279):
H1f0, Ankmy2, Pld2, Psmb10, Spc24, Polr2c, Rnaset2, Pi4ka, Prph, Tuba1b, Rab27a, Hnrnpf, Asns, Mbd3, Trak2, Ptpn18, Pip4k2a, Alas2, Msrb1, Canx, Creg1, Exosc7, Ppp1r18, Lyar, Prr14,
Tspan8, Psmb3, Phospho1, Rfc2, Mmp9, Mrpl53, Uso1, Rere, Nedd4, Mag, Cox17, S100a9, Sert1, Cdc50a, Cdca8, Orm1, Tbca, Ptp4a3, Psmd13, Rexo2, Selenop, Lsp1, Rpl12, Cd74, Ostf1,
Hopx, Cited4, Cd53, Pom121, Alad, Fbxw11, Prelid1, Syk, Psma4, Rsad2, Ly86, LOC312678, Tcof1, Ccni, Kat2b, Slc16a1, Mpst, Guk1, Trir, Dus1l, Slu7, Tmcc2, Mmp14, Snw1, Atp5mc1,
Mrpl43, Idh3g, Hmgb2, Mybl2, Kel, Ncaph2, Mrps25, Prpsap2, Wipf1, Med25, Slc25a3, Ypel3, Arf5, Sdf2l1, Rps20, Mgat1, Gata1, Psmc2, Ndufa5, Alox5ap, Cyb5a, Cma1, Mgst1, Akr1a1, Atp1b3,
Atp5f1d, Tubb5, Atp5pb, Dhrs1, Dennd4b, Npm1, Kdelr1, Mcm4, Tollip, Arl4a, Smad5, Tmpo, Hmox1, Cfl1, Anxa1, Rpl10a, Ppp1cc, Emc6, Psmb7, Eif5, LOC100912041, Cycs, Dek, Ccdc47, Serp1,
Eif4e2, Zfp469, Hmga2, U2surp-ps1, Cln6, Lgals3bp, Nudt21, S100a4, Pik3cd, Srsf5, Trappc2l, Bcas2, Ndufb8, Tacr1, Pecr, Dazap1, Rab11b, Nlgn2, Anapc11, Lamtor1, Brd2, Cyb561a3, Stk10, Stk38, Eif4a1,
Pcna, Stmp1, Ubqln4, LOC682398, Sft2d1, Ube2b, Gars1, Isca1, Anp32a, Evi5l, Bola1, Rbm17, Sike1, Kmt5a, Fbxo7, Nop53, Hspa8, Myadm, Prcc, Sae1, Nudt16l1, Gda, Psma1, Mxd3, Puf60,
Csde1, Oxsr1, Aif1, Cnot9, Hipk1, Kifc1, Dnajc3, Pdia3, Hal, Timm23, Limd2, Rnpep, Sf3b2, Alox15, Arpc1a, Sdhb, Clk4, Tmem256, Khk, Kntc1, Psmd6, Csrp1, Ubqln1, HIST1H4B, ARD1,
Bach1, Nsa2, Nucks1, Atp6v1c1, Ctbp1, Atp5po, Taldo1, Gdi2, Ppp1r9b, Top1, Bloc1s2, Tubb4b, Gadd45a, Atp5mc3, Ddx1, Tprg1l, Atg101, Tor1aip1, Gypc, Bap1, Rps15, Lamp1, Hnrnpa1, Prdx4, Eif3a,
Furin, Psmc4, Pmvk, Lig1, Hbs1l, Actl6a, Ciao2a, Prkd3, Septin1, Anapc2, Cd36, Erp29, Prdx2, Dctpp1, Cnot8, Smc1a, Ubl4a, Slpi, Ddx6, Calm3, Vps29, Psmd4, Mvk, Sparc, Hprt1,
Vim, Lcn2, Prf1, Hemgn, Anapc15, Sec22b, Nkg7, Psme4, Samm50, Eif2s1, Tnpo3, Zeb1, Cdc42, RT1-Da, Trim28, Tarbp2, Ppm1a, Ybx1, Lbr, P4hb, Copb2, Hck, Mrfap1, Xpo7, Rpl39,
Nup210, Ggh, Ppp1ca, Srd5a3
